Organism: Homo sapiens
Source: Enrichr library RummaGEO DrugPerturbations 2025
Set type: genes differentially expressed after treatment with a drug or compound
Resource: https://rummageo.com/

Up-regulated or higher (14):
CALR, CANX, FBL, FGF23, FTH1, HSP90B1, HSPA5, HYOU1, ITGB1, PABPC1, RPL27A, RPS16, RTN4, VIM

Down-regulated or lower (14):
ACTG1, ACTN4, AHNAK, AKAP12, DNAJC5, EIF4G2, HNRNPA2B1, HSP90AB1, KRT8, PAF1, PLEKHG2, POTEF, SCD, SERPINE1

Set: GSE199692 0 V 1 CYSTINE HUMAN
Study: GSE199692
